Gene set: LJP006 BT20 24H-AT-7519-10
Species: Homo sapiens
Database: Enrichr library LINCS L1000 Chem Pert
Set type: genes differentially expressed after treatment with a drug or compound
Resource: https://clue.io/

Up-regulated or higher (99):
AAMDC, ACSS3, AGT, AHSG, ALB, ALG13, ANKRD36B, ASNS, ATP2B1, AZGP1, BSG, CCL20, CD74, CFB, CHI3L1, CKB, CLIC4, COL1A2, COL3A1, COL6A1, COL6A3, CPB1, CPD, CPE, CXCL8,
ECHDC2, EGR1, ENO2, ENPP1, ENPP2, ERBB4, EREG, ESR1, FOLR1, FRY, FST, GALNT6, GLUL, GOLGA8A, GOLGA8B, GPC3, GPNMB, GSAP, GUSBP3, HP, IFRD2, IGFBP3, IGHMBP2, IL2RG, ITM2A,
KCNMA1, LIN7A, LOC100170939, LOC100272216, LYZ, MLLT11, MMP9, MXRA7, NNT, NREP, NTS, ORM1, PECR, PGGHG, PLEKHB1, PLVAP, RBP1, RBP4, RHOBTB3, RRAGD, SAMSN1, SCARB2, SCG5, SDC2, SDHAF3,
SELENOP, SERPINA1, SLC16A7, SLC39A6, SOD2, SRPRA, SST, STC1, TF, TGOLN2, THBS4, THY1, TIMP3, TM7SF2, TMEM14B, TMEM259, TPM4, TPP1, TRA2A, TYROBP, VEGFA, WSB1, XIST, YWHAE

Down-regulated or lower (104):
RAB22A, CDC25B, TXNRD1, ATG3, BLCAP, CCNB2, CDC20, HSPA8, SCAND1, SFN, TIMM9, GPX2, KARS1, LBR, GPRC5A, S100A7, VCP, HMOX1, FGFR2, CLTA, CENPF, TOP2A, UBE2C, PCNA, INHBB,
IST1, GPSM2, BMP7, TIPARP, IGSF3, CENPA, DNAJB1, TBL1XR1, S100A2, KRT17, SPOCK1, CSE1L, HMGCS1, ZNF217, NFIB, U2AF1, GATA3, FZD7, ADGRG6, IGFBP5, ERBB2, PTGER4, PROM1, VGLL1, TFAP2C,
CAB39, H1-10, VAPB, NR2F6, CD24, MELK, TAB2, HSPA1A, HSPH1, AKR1B10, ARHGAP29, PUF60, FHL2, NOTCH2, RNPS1, USP22, CAMK2G, CYP1B1, MARCKS, CRYBG1, CDK19, ARNT2, RIPK4, CBR3, TRAPPC3,
STAU1, UBE2I, AURKA, COTL1, NRIP1, RNF114, ASPM, KRT5, NUP62, KRT15, CCNA2, TXLNA, OPN3, FOXJ3, CXCL14, RPS4Y1, RAE1, UBE2S, WDR82, BASP1, ATMIN, KLF4, CDH1, NEK2, SPRR1A,
PUM1, NET1, CTBP2, MSMB
